# Huntington's disease DOID-12858 mouse GSE19780 sample 528

Organism: Mus musculus
Source: Enrichr library Disease Perturbations from GEO
Set type: genes differentially expressed in disease samples or models against controls
Resource: http://www.ncbi.nlm.nih.gov/geo/

Up-regulated or higher (328):
2010315B03Rik, 2700079J08Rik, 2900046F13Rik, 2900046L07Rik, 3110080E11Rik, 4833441D16Rik, 4930406D14Rik, 4931432E15Rik, 5330406M23Rik, 5330431K02Rik, 6330415B21Rik, 6330436F06RIK, 6430709C05Rik, 8030445P17Rik, 9130022E09, 9130230N09Rik, 9230114K14Rik, 9530029O12Rik, 9530059O14Rik, 9630002A11Rik, 9630010G10Rik, 9630021D06RIK, 9930031P18Rik, A230058F20Rik, A230103L15Rik,
A2m, A330076H08Rik, A430108E01RIK, A830010M09Rik, A930013F10Rik, A930018M24Rik, A930025H08Rik, A930035E12RIK, AA415038, Abca7, Abcb9, Abhd14b, Acap3, Ace, Actl6b, Actn1, Adar, Adcy1, Adcyap1r1, Adgrb1, Agpat1, AI506816, AI594671, AI836737, Akap8l,
Ankrd13b, Ano8, Ap1s1, Aqp1, Arf3, Arhgap33, Arhgef2, Arpp21, Atp6v0a1, AW555355, AY036118, B130040O20Rik, B930025B16Rik, B930068K11Rik, Baiap2, Basp1, Bcl2l1, Brap, Brinp2, C030023E24Rik, C1qa, C1qb, C1qc, C330006P03Rik, C430003N24Rik,
C530014P21Rik, C78692, C80258, Hpca, Cacna1g, Cacnb1, Caln1, Camk1d, Camk2a, Camkk2, Ccdc177, Ccnd1, Cdh13, Cdk5r1, Cdk5r2, Cdk5rap1, Cds2, Celf1, Chrm4, Chst1, Chst11, Chtf8, Clic6, Cmip, Cntnap1,
Col4a2, Coro2b, Cotl1, Cpne2, Crh, Cx3cl1, Cx3cr1, Cyp26b1, Cyp4f15, D11Ertd717e, D19Ertd409e, D2Ertd612e, D2Ertd93e, D5Wsu152e, Dctn5, Ddn, Dgki, Diaph2, Dlg2, Dlg4, Dlgap2, Dlgap3, Dot1l, Dpf1, Dpp9,
Dsel, Dtx3, E330018D03RIK, E430010N07Rik, Ecrg4, Ehmt1, Elavl3, Elfn1, Enc1, Fads2, Fam81a, Fat3, Fezf2, Fhit, Fndc3b, Foxp1, Fscn1, Gabra5, Gigyf1, Gm15527, Gm19313, Gm1976, GM20120, Gm2192, Gm2223,
Gm2897, Gm3373, Gm3892, Gm3893, Gm6556, Gm7536, Gpc2, Gpr162, Gpr88, Gpx6, Grik5, Grin1, Grip1, Grk2, Grm5, H3c15, Hba-a1, Hbb-b1, Hcn2, Hdac8, Homez, HPVC-PS, Hsp90b1, Hyou1, Ifit2,
Igfbp2, Islr2, Isyna1, Kantr, Kcna5, Kcnab2, Kcnb1, Kcnip2, Kcnip3, Kcnj13, Kcnma1, Kctd16, Kif5a, Kin, Kirrel3, Kmt5c, Kti12, Ldb1, Lhx2, LOC100047957, LOC100503146, LOC100505027, LOC552873, Lrp4, Lrrc4b,
Lrrn2, Lsm12, Ly6h, Map1s, Map2, Mapk8ip3, Marf1, Meg3, Mir100hg, Miso1, Mmp17, Mospd1, Mrtfa, Mtss2, Myh9, Ncln, Nedd4l, Neurod6, Ngef, Npas2, Nr1d1, Nrxn2, Ntrk3, Nts, Nxph3,
Olfml3, Oprk1, Os9, Pagr1a, Paip1, Palm, Pdcd5-ps, Pde10a, Phactr1, Phlda1, Pianp, Pip4k2c, Pitpnm2, Pknox1, Plekhg5, Ccn3, Pnma8b, Pnpla3, Polb, Polg2, Rbp4, Ppp1r16b, Ppp6r1, Prss12, Psd,
Ptpn5, Rab39b, Rab40c, Raly, Raph1, Rasl10b, Rbm45, Rgs8, Rnf112, Robo2, Rpl31, Rprm, Rtn2, Rtn4r, Cabp1, Samd12, Samd14, Sbf1, Scamp5, Schip1, Scrt1, Sdc4, Sec61a1, Sema5b, Septin3,
Sfswap, Sh3rf2, Sinhcaf, Sirpa, Slc12a5, Slc7a4, Smad4, Sorcs2, Sorcs3, Spint2, Sppl2a, Sptb, Add1, Srebf2, Srrm2, Sstr2, St6galnac5, Stac2, Stxbp1, Sv2a, Syt17, Tacc1, Tbc1d9, Tet2, Thrap3,
Timp2, Tmem237, Tmem59l, Tnik, Trank1, Trp53i11, Ttr, Tuba8, Tubb2a-ps2, Tyro3, Unc13a, Upf1, Usp12, Vamp2, Vgf, Xaf1, Xist, Xlr3b, Yod1, Zfp141, Zfp263, Zfp40, Zfp692, Zfp871, Zfp939,
Zfp941, Zfp960, Zswim6

Down-regulated or lower (272):
Mgp, Snrnp25, Ccar2, Etnppl, 2310058N22Rik, Ogfrl1, Maoa, Noc3l, Zc3h11a, Lrrc75b, Krt12, Gfra4, Deaf1, Arf5, Tmem117, Snhg14, Lsm2, Lancl3, Slc1a6, Serpina3n, Mcam, Timm8a1, Pam, Sp4, Mpeg1,
Dusp4, Pls1, Sec24d, Spen, Tor1aip1, Cartpt, Slco1a4, 2600001M11Rik, 2900009J20Rik, Fos, Myl4, Ift20, Mrpl14, Npy2r, Cd59a, Itgam, Aspa, Macrod1, Lypd6b, Angptl6, Med20, Paqr4, Gsr, Nkx2-2, Mcf2,
Cygb, Stk32a, Manba, Efr3a, Tagap1, Gm14419, Sdf2l1, Ache, B230354K17Rik, 6330531I01Rik, Tmem68, Cldn5, Cdk18, Dap3, Slc17a6, Fam199x, Il33, B230303A05Rik, Bltp2, Micu2, Sec14l5, Proca1, Gm4988, Bmper, Wdr35,
Gadd45a, St18, LOC100505088, Bag3, Cirbp, Galnt2, Zswim7, Dusp1, 4930578G10Rik, Asb11, Arglu1, Nprl3, Gm14399, Minar2, Yipf4, Tnnt1, Tmppe, Tnnc1, Naf1, Gas5, C030007I01Rik, Fam229b, Dusp28, Gdpd1, G6pc3,
Tcf7l2, Cops6, Phtf1, Trim59, Plvap, Gask1b, Silc1, Tmem250, Prom1, Dnajc27, BC003331, Tmem63a, 2900072G11Rik, 4832406H04Rik, Pcolce2, St3gal4, Cbln4, Tmem192, Emc9, Fam220a, AI314604, Necab3, Tac2, Cdc42ep2, Slain1,
Twf1, Lpcat4, Agmo, Hhatl, Rnu7, Cerk, Fntb, Baiap3, Ier3, Max, Rras, Padi2, Cdhr1, Ago2, Ttc9b, 1110006E14RIK, Pdlim2, Snhg12, Tiparp, Megf11, Smg1, Map2k6, Pisd-ps1, Arc, Zfp954,
Pisd-ps3, Dusp5, Gkn3, Erdr1x, Hs3st1, Cplx3, Rnf149, Rad52, BC048546, Tmem51, Pcyox1l, Rasgef1a, Adss1, Casp2, Sytl2, Decr2, Cntln, Usp1, Myrf, H2ac23, Ydjc, Nup37, Dnajb14, Cav1, Eif2s3y,
Ano4, Golga7b, Nudt16, AI195381, Vcpkmt, Ccs, Thoc3, Tmem14c, Fbxo32, Grm8, Akap19, Map3k5, Zfp612, Zdhhc22, Rflnb, Slitrk6, Klk6, Banp, 9330118A15Rik, Catspere2, Plekhj1, Coa3, Fbxl18, Dbndd1, Id1,
Tmem132d, Cntnap2, Tspan4, Rex1bd, A530079E22Rik, Syndig1l, Eml2, Plekhd1, Ywhab, Tdrp, Cep83os, Ier2, Xrn1, Thbd, Dleu7, Shisa6, Pou3f1, Poc5, Nr2f6, Olfm2, Dhrs11, Pdk4, Selenoo, Kcnk9, Mapre3,
Kcng4, Prpf18, Sncb, Lgi2, Ramp3, Dancr, Cd34, Alyref2, Calb2, Shisal1, Plxdc1, Ethe1, Fam241a, Zfta, 9530056K15Rik, Nudt19, Btg2, Tpd52l1, Fgf1, Smim48, Rab3b, Cbln1, Ccdc85b, Cyb561d2, Ptprt,
Pcdhb3, Mtm1, Hibch, Sbsn, Amy1, Olfml1, Dab2ip, Fam163a, Serpinb1a, Ednrb, Caprin2, Sgk2, Them6, Srfbp1, Trh, Cwc22, Dmkn, S100a6, Plaat3, Arsg, AW551984, Trp53rkb

Study: GSE19780
